Set: Pimitespib_MIA PaCa-2
Species: Homo sapiens
Database: Harmonizome dataset Tahoe Therapeutics Tahoe 100M Perturbation Atlas
Description: Pimitespib perturbation in MIA PaCa-2 cell line (Tahoe Therapeutics)
Set type: drug perturbation
Association: gene-drug perturbation associations by differential expression of gene following drug perturbation
Measurement: gene expression by RNA-seq

Increased expression (100):
HSP90AA1, TP63, HSP90AB1, FTL, KCNMA1, CADM2, RPS8, ZDHHC14, GBE1, RPS12, RPL12, MT1X, KTN1, HSPD1, HDAC9, RPL35A, RPL26, DST, HLA-B, SQSTM1, CSMD3, PSD3, DPYD, HSPH1, B2M,
NFAT5, UBC, HOMER1, RPLP0, DPH6, OSBPL8, RPL18, PRKCE, ZSWIM6, ABTB2, ARL4C, P4HA1, PRELID2, APLP2, RAB7A, CAPRIN2, EIF2AK2, PLIN2, MGAT5, TPT1, TMSB4X, IFITM1, MKLN1, SP100, LOC102724023,
INTS6, CFLAR, RPS6, MCTP1, NEK10, EREG, PABPN1, RPL17-C18orf32, SYAP1, RPL11, EIF4A2, DDX41, DNAJA1, EEF1G, CTBP2, PTP4A2, ADM, IQCJ-SCHIP1, SPTAN1, IFRD1, ITGB3BP, HIVEP1, RPS25, SON, DNER,
MEF2A, CEP290, PRPF40A, BNIP3L, LRRC23, HSPA8, TGM2, ERC2, RPS4X, ZFP36L1, DNAJC5, PARP14, RSAD2, ZNF148, EIF5, IMMP2L, PIAS2, RPL23, DDIT4, GLS2, PRKDC, SMAP1, DHRSX, CALM1, TMEM14B

Decreased expression (100):
- TXNRD1 (thioredoxin reductase 1)
- SMURF2 (SMAD specific E3 ubiquitin protein ligase 2)
- TM4SF1 (transmembrane 4 L six family member 1)
- SLC4A7 (solute carrier family 4 member 7)
- SRGAP1 (SLIT-ROBO Rho GTPase activating protein 1)
- ACTG1 (actin gamma 1)
- RAI1 (retinoic acid induced 1)
- ZMYND8 (zinc finger MYND-type containing 8)
- EHBP1 (EH domain binding protein 1)
- CD44 (CD44 molecule (IN blood group))
- PHLDB2 (pleckstrin homology like domain family B member 2)
- LOC112694756 (uncharaterized LOC112694756)
- SLC38A2 (solute carrier family 38 member 2)
- POTEF (POTE ankyrin domain family member F)
- EGR1 (early growth response 1)
- CANX (calnexin)
- GPRC5A (G protein-coupled receptor class C group 5 member A)
- IL1RAPL1 (interleukin 1 receptor accessory protein like 1)
- CENPF (centromere protein F)
- ERRFI1 (ERBB receptor feedback inhibitor 1)
- HSP90B1 (heat shock protein 90 beta family member 1)
- RTN4 (reticulon 4)
- FLNB (filamin B)
- USP34 (ubiquitin specific peptidase 34)
- MKI67 (marker of proliferation Ki-67)
- EZR (ezrin)
- JMJD1C (jumonji domain containing 1C)
- TMEM41B (transmembrane protein 41B)
- APP (amyloid beta precursor protein)
- PHLDA1 (pleckstrin homology like domain family A member 1)
- AFF4 (ALF transcription elongation factor 4)
- CEP170 (centrosomal protein 170)
- CSNK1A1 (casein kinase 1 alpha 1)
- SLC20A1 (solute carrier family 20 member 1)
- ASAP1 (ArfGAP with SH3 domain, ankyrin repeat and PH domain 1)
- ARHGAP5 (Rho GTPase activating protein 5)
- IGF2BP3 (insulin like growth factor 2 mRNA binding protein 3)
- ASAP2 (ArfGAP with SH3 domain, ankyrin repeat and PH domain 2)
- ITGB1 (integrin subunit beta 1)
- BIRC6 (baculoviral IAP repeat containing 6)
- TPM4 (tropomyosin 4)
- ADGRG6 (adhesion G protein-coupled receptor G6)
- TOP2A (DNA topoisomerase II alpha)
- TNFRSF10B (TNF receptor superfamily member 10b)
- ANKRD28 (ankyrin repeat domain 28)
- OSMR (oncostatin M receptor)
- RERE (arginine-glutamic acid dipeptide repeats)
- CAPN2 (calpain 2)
- WDR26 (WD repeat domain 26)
- EIF2S3 (eukaryotic translation initiation factor 2 subunit gamma)
- YES1 (YES proto-oncogene 1, Src family tyrosine kinase)
- SMAD3 (SMAD family member 3)
- EXOC4 (exocyst complex component 4)
- ZNF217 (zinc finger protein 217)
- ASPM (assembly factor for spindle microtubules)
- SPRED2 (sprouty related EVH1 domain containing 2)
- EEF2 (eukaryotic translation elongation factor 2)
- RPL37A (ribosomal protein L37a)
- UAP1 (UDP-N-acetylglucosamine pyrophosphorylase 1)
- DLG1 (discs large MAGUK scaffold protein 1)
- DIAPH3 (diaphanous related formin 3)
- SPRY4 (sprouty RTK signaling antagonist 4)
- BABAM2 (BRISC and BRCA1 A complex member 2)
- RB1CC1 (RB1 inducible coiled-coil 1)
- UACA (uveal autoantigen with coiled-coil domains and ankyrin repeats)
- SERPINB9 (serpin family B member 9)
- BRAF (B-Raf proto-oncogene, serine/threonine kinase)
- CTNNA1 (catenin alpha 1)
- STAT1 (signal transducer and activator of transcription 1)
- LOXL2 (lysyl oxidase like 2)
- SETX (senataxin)
- RPS6KA3 (ribosomal protein S6 kinase A3)
- SERPINB1 (serpin family B member 1)
- NSD2 (nuclear receptor binding SET domain protein 2)
- LUC7L2 (LUC7 like 2, pre-mRNA splicing factor)
- DENND5A (DENN domain containing 5A)
- BPTF (bromodomain PHD finger transcription factor)
- CMIP (c-Maf inducing protein)
- RPS15 (ribosomal protein S15)
- CLIP1 (CAP-Gly domain containing linker protein 1)
- GSK3B (glycogen synthase kinase 3 beta)
- ENO2 (enolase 2)
- PARP4 (poly(ADP-ribose) polymerase family member 4)
- SGK1 (serum/glucocorticoid regulated kinase 1)
- BMERB1 (bMERB domain containing 1)
- DYNC1H1 (dynein cytoplasmic 1 heavy chain 1)
- RPS23 (ribosomal protein S23)
- ATRX (ATRX chromatin remodeler)
- ANXA1 (annexin A1)
- ZNF644 (zinc finger protein 644)
- RPL28 (ribosomal protein L28)
- WARS1 (tryptophanyl-tRNA synthetase 1)
- RASAL2 (RAS protein activator like 2)
- TFPI (tissue factor pathway inhibitor)
- PYGB (glycogen phosphorylase B)
- AHNAK (AHNAK nucleoprotein)
- SEC14L1 (SEC14 like lipid binding 1)
- PRKRIP1 (PRKR interacting protein 1)
- SRRM2 (serine/arginine repetitive matrix 2)
- ANKRD50 (ankyrin repeat domain 50)
